Organism: Mus musculus
Source: Enrichr library RNAseq Automatic GEO Signatures Mouse
Set type: genes differentially expressed between conditions of a GEO RNA-seq study

Up-regulated or higher (250):
4930486L24Rik, Abcb1b, Ace, Acer2, Ackr1, Ackr5, Acp5, Adamts1, Adamts9, Adm, AI607873, Alox5ap, Angpt2, Angptl4, Apbb1ip, Apln, Apobec1, Apobec3, Apod, Por, Atosb, Atp8b1, B3gnt3, B4galt1, Birc3,
Bpgm, Bst1, C1qb, C3ar1, C5ar1, Capg, Carhsp1, Casp4, Ccdc9b, Ccl6, Ccn2, Cd14, Cd163, Cd24a, Cd53, Cd68, Cd86, Cd9, Cdca4, Cdh13, Cebpd, Cemip2, Cfh, Ch25h, Chic2,
Chil3, Col4a1, Col4a2, Coxfa4l3, Cry1, Csf2rb, Csf2rb2, Ctla2a, Ctss, Cxcl1, Cyp1b1, Dpep2, Ecm1, Ecscr, Ehd4, Lbp, Eif1a, Elf4, Emp1, Ercc1, Etf1, Fcer1g, Fcgr2b, Fcgr3, Fermt3,
Fkbp1a, Fkbp5, Flnc, Furin, Gadd45b, Galnt1, Gimap5, Gimap6, Glrx, Gm20521, Gpr65, Gprc5a, Gpx1, Gpx3, Gsto1, Havcr2, Hbb-bt, Hmga1, Hmox1, Hrct1, Icam1, Ier3, Ifi204, Igfbp3, Igfbp4,
Igfbp7, Igsf6, Il4ra, Il6ra, Inhbb, Ino80c, Inpp5d, Irak3, Irf5, Irf8, Itga2b, Itga3, Itga5, Itgam, Itgb2, Itgb3, Itih4, Jaml, Junb, Kcnj2, Kif23, Kit, Laptm5, Lcn2, Lgals3,
Lgmn, Lilrb4a, Lilrb4b, Litaf, Lox, Loxl2, Lpin3, Lrg1, Lrrc59, Lyz2, Mafb, Maff, Mal, Man1a, Marveld2, Mcph1, Mgat4a, Mgp, Mpeg1, Ms4a4a, Ms4a6c, Ms4a6d, Msr1, Mthfd1l, Mtmr11,
Napsa, Ncf1, Nckap1l, Nectin2, Nek6, Nfkb2, Nhsl3, Ninj1, Myc, Nus1, Odc1, Osgin1, Pdlim1, Pf4, Pfkfb3, Pirb, Pla1a, Plaur, Plek, Plekho2, Plin4, Plp2, Pnpo, Pola2, Ppp1r18,
Prkch, Procr, Ptger4, Ptges, Pgf, Ptgs2, Ptpn1, Qsox1, Rab27a, Rab31, Rab4b, Ralb, Ramp3, Rara, Rbm3, Rhoj, Rnase4, Rnf149, RP24-560O24.2, Rph3al, Rps6-ps4, S100a6, Sat1, Sbno2, Sema6b,
Sla, Serpina3m, Serpina3n, Serpine1, Spp1, Sh2b2, Shc1, Shroom2, Slc11a1, Slc16a3, Gda, Slc36a4, Slc39a1, Smim3, Snca, Socs3, Spint1, Srxn1, Stat3, Stc1, Stfa2, Stt3b, Stx11, Synpo, Tcf19,
Tent5c, Tgfb1, Tlr13, Tmem176a, Tmem252, Tmem43, Tnfaip2, Tnfrsf12a, Tnfrsf1a, Tnfrsf1b, Tnfrsf23, Tnfsf8, Tspan4, Tubb6, Ubtd1, Ucp2, Ugt1a7c, Upp1, Vapa, Vwf, Xbp1, Xpnpep1, Zfp217, Zfp36l2, Zfp52

Down-regulated or lower (250):
1700001J11Rik, 4930432E11Rik, Abca8a, Abhd3, Abi3bp, AC109138.1, Acrbp, Adam1a, Adamtsl1, Adamtsl5, Afg1l, Ahcyl2, Ahsa2, AI464131, Akr1c14, Alpl, Amt, Ankrd6, Apol10b, Arap2, Arhgef19, Aspa, Atpsckmt, Atxn1, Banp,
Bfsp2, Bicd2, Bmal1, Btbd17, Ca4, Cacybp, Carns1, Ccdc163, Ccdc191, Cd209a, Cd209f, Chordc1, Chp2, Chrdl1, Clca4a, Cldn2, Cmpk2, Cmtm5, Col11a2, Col14a1, Col15a1, Colgalt2, Crocc, Cspg5, Ctbp2,
Cyp27a1, Cyp2e1, Cyp2j12, D3Ertd751e, Dcps, Ddhd1, Ddr2, Dennd2b, Dhcr7, Dnaaf9, Dnaja1, Dnase1l2, Dok4, Dpp4, Dpy19l3, Dusp8, Dzip1, Ecm2, Efr3b, Efs, Emp2, Enpp2, Enpp6, Eps8l2, Erbb3,
Ermn, Exd2, Fa2h, Fabp7, Fam178b, Fam216b, Fam81a, Far2, Fbxl22, Fkbp4, Fn3k, Frmd4b, Fut8, Fuz, Gabra2, Garem2, Gbp3, Gbp6, Gdf11, Gdpd2, Ggcx, Gid4, Gjc2, Gjc3, Gkn3,
Glt8d1, GM42641, Gm4631, Gng8, Gpc2, Grm3, Gvin1, H2bc6, H3c14, Hcar1, Hmbox1, Hnrnph3, Hps4, Hspd1, Hsph1, Ifi203, Igdcc4, Ighm, Igsf1, Il33, Insc, Irgm2, Josd2, Kank2, Kank4,
Kcne2, Kcnmb1, Kif27, Kif3a, Kl, Klhdc7a, Klhl13, Krtcap3, Layn, Lcat, Ldb3, Lhfpl2, Lman2l, Lmo7, Lrrc23, Ltbp4, Magix, Map3k20, Map3k4, Mboat1, Mcc, Mettl25b, Mmab, Mmp15, Mndal,
Mtss1, Mtss2, Mturn, Mycbpap, Myo6, Myoc, Nat8f3, Nat8f6, Ncbp2, Nckap5, Nes, Neurl2, Nipa1, Nmral1, Npas2, Npas3, Cnp, Nrep, Olfm5, Olig1, Opalin, P2rx6, Pank1, Pcdh12, Phkg1,
Phlpp1, Pierce1, Pik3c2b, Pla2g4b, Plcd4, Plekhh2, Pllp, Pls1, Pltp, Plxnb3, Pomc, Prdm16, Prelp, Prkar2b, Prkdc, Prlr, Proser2, Proser3, Prr5l, Psd2, Ptn, Ptprd, Pygo1, Rab30, Rasgrp3,
Rasgrp4, Rcn1, Rftn2, Ring1, Rmnd1, Runx1t1, Senp3, Sfxn5, Sgpp2, Sh3rf1, Shtn1, Siral2, Six5, Slain1, Slc26a10, Slc27a1, Slc29a4, Slc39a12, Slc47a1, Slc7a10, Sostdc1, Spice1, Stip1, Syne2, Syt15,
Tbc1d19, Tfcp2, Tgtp2, Tmem229a, Tmem47, Tmprss5, Tnfrsf25, Tprkb, Tra2a, Tril, Trim34a, Trim65, Trpc3, Tsga10, Tspan15, Tymp, Ugt8a, Uros, Vwa3a, Wdr97, Zfp932, Zfp933, Zfp950, Zmym1, Zmym6

Gene list: Lh3 Vessels Hypertension-Induced Intracerebral GSE113151 1
Study: GSE113151
